Organism: Mus musculus
Source: Enrichr library Ligand Perturbations from GEO
Set type: genes differentially expressed after treatment with a ligand
Resource: http://www.ncbi.nlm.nih.gov/geo/

Up-regulated or higher (376):
Rmnd5b Elovl7 Acaa2 Clptm1l Npl Hyou1 Cs Atp5mf Rab9 Cltc Snw1 Swi5 Ndufb5 Evi5 Ide Rlim Sdc4 Fam234a Nt5c Hmgb1l Nudt12 Skp1 Tmed9 Mup10 Ank
Ccng1 Hk2 Mcm4 Cpsf1 Fhip2b Uba2 Sall4 Atp5pf Serpine2 Ftl1 Rpl15 Cdh1 Spint1 Tjp2 Naa15 A430108E01RIK Sdhb Mbnl3 Neat1 Pmpca Sox17 Gclm Gjb3 Rdx Cbx3
Cbfb Mki67 Syncrip Rpa1 Nsfl1c Ndufv2 Ccnb2 Pnma5 Ubl3 Shcbp1 L1td1 Arglu1 Trappc8 Igf2bp2 Dsp Prdm14 Atf1 Emc2 Arpc5 Cdx2 Cenpe Lrrc47 Hmgb3 Mageb16 Ndufa5
Cdc25a B3gnt5 Fam98a Pex2 Srrm1 Rps4l Capza1 Egln1 Me1 Ubxn4 Ywhaz Xlr3b Alg13 Eci2 Atp2b1 Nipsnap3b Sat1 Spp1 Tab2 Ssr3 Snu13 Dek Mak16 Coxfa4 Idh1
Psma7 Ndfip1 Gm2710 Mrpl39 Luc7l3 Tmed10 Uqcrfs1 Ctnnb1 Srsf3 Grpel1 Arl6ip1 Sycp3 Baz1a Zscan26 Uqcrc2 Naa16 Lmnb1 Alyreffm10 Tnks2 Macroh2a1 Fbxo5 Tex10 Fat1 Bud31 Cmas
Degs1 Pop4 Akap12 Fabp3 Mis18a Lsm3 Ahcy Gsta4 Vbp1 Adh1 Atp1a1 Pgk1 Oxct1 Tmem131 Coxfa4l3 Gapdh Enpep Csta1 Clic4 Lpcat3 Smc5 Glrx Fam107b Srsf5 Lrrfip1
Mfsd1 Hat1 Ndufa6 Psmb2 Itga6 Elovl5 Paip2 Mettl9 Hsp90b1 Tmem230 Hmgn5 Niban1 Cd2ap Tns3 Pdcd4 Vcl Ostm1 Slc35e2 Rnf125 Mtm1 Qdpr Tubb5 Nop56 Magea13 Golga4
Cstf2t Mrpl44 Chchd4 Hexa Nckap1 Tpm4 Nxt1 Arpc3 H2bc4 Sord Gins2 Fem1b Serpinb6a Rexo2 Mboat2 Nifk Lgals1 Calm1 Fnbp1l Noct Canx Dkc1 GM19420 Ndufa10 Naa20
Mrpl9 Lamp2 Ssrp1 Bmi1 Dstn Rab35 Apoo Chordc1 Fubp3 Cyb5r1 Atp1b1 Ndufs6 Rapgef2 Smim15 Flot2 Gm2a Clint1 Skil Dhx16 BC053393 Fasn 2610028L16Rik Tbcb Dcaf12l1 Tes
Brca2 Cetn3 Smpdl3a 2610528J11Rik Hnrnpul1 Gar1 Slc66a1 Pebp1 Akr1b1 Hars1 Prpsap1 Dbt F2rl1 Bptf Mtpn Farsb Slc15a2 Srrm2 Pdap1 Usp1 Ddx20 Bpnt2 Glod4 Mmadhc Tmsb4x
Jarid2 Cul1 Ago2 Mdh1 Rps27rt Hectd1 Magt1 Larp4b Zc3hav1 Malat1 Hnrnpa0 Trim25 Fnta Lpgat1 Uhrf1 Msh6 Cdk8 Cox14 Ect2 Ptp4a2 Pdpn Xlr4c Zfp42 Cog7 Ube2f
Lbr Xpnpep1 Timm44 Srp72 Rap2c Gm8615 Fabp5 Supt16 Mcts1 Akr1c13 Vdac3 Ugdh Agpat2 Acp1 Eif3g Stard10 Pgrmc1 Cyb5a Ppib Bclaf3 Srsf6 Sox2 Ecd Adam9 Gm6788
Orc5 Nop58 Tfap2a Ezr Cripto Rraga Wasl BC031181 Ppp4r1 Aldoa Xpot Prkci Txn1 Rab6a Cd164 Abracl Naf1 Smarca5 Kpna4 Hmgb1 Sec23b Nlrp4c Tet2 Iars1 Mfge8
Aamp Psmb7 Zranb2 Pls3 Elovl6 Glud1 Usp48 Hmga2 Serpinb6c Spcs2 Snx17 Rnf128 BC005537 Ccnyl1 Pdcd10 Fmnl2 Lrrc58 Srebf1 Thoc2 Vdac2 Bach1 Tdrp Hsd17b12 Coa5
Hnrnpu Ndufs8 Slc2a1 Dynlt1a Nptn Wnk1 Pcna Zc3h15 2410004B18Rik Ralbp1 Ptges3 U2af1 Snhg3 Dnmt3b Washc5 Zc3h11a Soat1 Actb Polr1f Spcs3 Prdx2 Smc4 Trappc2b Gm4076 Laptm4b
Trap1a St13

Down-regulated or lower (223):
Serpinb6e, Rhox5, Flvcr2, Ube2e1, Scpep1, Gm16409, Npm1, Rps24, Ywhaq, Dppa4, Gm4802, Alppl2, Galk1, Gm7969, Becn2, Castor1, S100a11, Sumo1, Lyar, Actn4, Fbl, Ugt1a10, Rpl23a, Tomm22, Hnrnpk,
Eloc, Hspa9, Shkbp1, Snrpb, LOC100045866, Rps11, Rps6-ps2, Gm3150, Cdc5l, Tyms, Gadd45g, Isyna1, Rfk, Trim43a, Rpl21, Hspd1, U2af2, Rps5, Oaz1, Psmb5, Timd2, Tmbim1, Pabpc4, Rpl39l, Hspa1a,
Mrps18b, Rnpep, Tmppe, Dnajb9, Cdk2ap1, Wsb1, Rpl37rt, Tma7, Gcsh, Actg1, Rpl27, Cyc1, Ppp2r1a, Gm11517, Rps21, Rnf7, Folr1, Klf4, Pdcd5, Slc39a4, Lrr1, Rcc2, Rpl13a, Cox6c, Mcm7,
Rpl13, 2210409E12Rik, Cnbp, Timm17a, H3f5, Tra2a, Pramel5, Erdr1x, Rps17, Cnppd1, Impdh2, Dnajc7, Mrps21, Gm8801, Rpl7, Hmgn2-ps1, Gnl2, Eif4a2, Socs3, Zfp982, Phgdh, Ccdc43, Atg9a, Eef2, Eif3k,
Zfp268, Taldo1, Necap1, Dcaf4, Strap, Tax1bp3, Rpl31-ps17, Preb, Dnajb1, Ppt2, Calcoco2, Hprt1, Zfp979, Psmd14, Stip1, Bud23, Tcl1b3, Nsun2, Slc5a6, Tex19.1, Pdxk, Rpl17-ps10, Dnaja1, Rps3a1, Cmtm6,
Bcap31, Ptma, Ywhae, Magoh, Crip2, Rnaset2a, Exosc9, Pcbp1, AY036118, Gm8225, Rps23, 2410006H16Rik, Hnrnpm, Rplp0, Epcam, Atp5f1d, Fbxl20, Glrx3, Snx1, Gm12191, Calr, Mrps30, Aimp2, C1qbp, Rpl36,
Gm2101, Lsm5, Abraxas2, Naalad2, Med10, Psat1, Timm8a2, Mpc1, Glul, Pqbp1, Tomm20, Ubxn1, Tmem64, Pramel4, Atf4, Gm6756, Rpl35a, Psmc4, Oat, Pramel7, Nudt4, Vnn1, Myl6, Pam16, Rps7,
Rps9, Fbxo15, Spcs1, Lgals6, Spns1, Cct2, Dppa3, Smim38, Gpr137b, Cdk1, Gpd1l, Rpl37a, Arln, Hsp90ab1, Rps29, Gulo, A430005L14Rik, Rars1, Rps15a, Ppia, Nop10, Chchd2, Snhg6, Scand1, Rhebl1,
Rpl39-ps1, Rpl10, Magea5, Zfp600, Ppp1r15a, Tomm5, Hspa8, Slc25a5, Hspa1b, Rplp2, Rpl19, Bex1, Snhg1, Rpl22l1, Eef1b2, Pramel38, Ngdn, Zfp960, Larp4, Myadm, Hax1, Rps10, Odc1

Set: calcium(2+)_mouse_blastocyst_GDS3293_ligand:281
Study: GDS3293
